# ZNF69

Organism: Homo sapiens
Source: CM4AI KOLF21J CRISPRi Gene Perturbation Atlas, Harmonizome

Up-regulated genes (227):
PLET1 TRIM72 SCN7A SLITRK3 PRSS55 TAF7L LRTM2 KCNA7 CT55 ANKRD34A SOX1 CRYBB3 TMEM176A GHRH CKLF MAGEA2 GAPVD1 FAAP100 MYMK GRXCR2 FAM25C ASCL3 GCOM1 ARL14EPL ACOT1
ATP2B1 ITGA11 PPM1L ASAP3 TG CX3CR1 MMP7 CIITA RAB7B TRPM5 AP4B1 SPMIP11 VWC2 PNN DEFB4A MS4A4A EPB41L5 PROX2 PCDHB12 SLC35G5 AREG SOSTDC1 ZC3H12D SIX2 SUPT3H
PTGIR SULT1A4 MS4A13 SIGLEC1 SPATA31H1 ZNF709 XPNPEP3 MDN1 ING2 CCDC154 UBE4B GABRG1 HES3 MAGEA10 WFDC3 SV2B SPHKAP DPYSL2 RENBP KRT81 ZNF408 LAMB3 ELAPOR2 DNAH12 TRMT1L
DDX10 PIH1D2 PCDHGA4 RHOT2 ZAR1L SNAP47 CXorf58 PDZD9 ABCG2 SPDEF ARFGAP2 COL28A1 GPR146 PAX2 MS4A4E VIRMA RDM1 CMKLR1 APOLTP NFE2 LONP1 ALB GSDMA INSRR KCNJ15
SLC25A45 TEX101 GCSAML TEX13C H2BW1 PTPRJ COX20 LYPD1 CHRM1 LCN15 SMIM5 RAX GALE HIGD1C C1orf141 OLIG1 GPRC5D OR1C1 DVL2 CFAP276 ALAS2 PYGO1 CIB3 GIPC3 CDKN1C
GPR37L1 AJM1 FNBP4 CTXND1 APOD IL36R AKR1C8 FSCN2 NRN1 PGC DCT NR4A3 TGM1 WNT11 AHCYL1 HOPX SPRN C15orf62 TRPV6 CDK7 WHRN IL2RB MMP24OS CASKIN1 COX7B2
ADGRF3 TPPP3 PABPC1L2B DLX2 NDST4 RRH FGF7 PLD6 AMZ2 SRFBP1 GDNF KCNRG CD19 LOC107986837 SLC6A4 LBP PASD1 CDH5 STK36 NXPH3 CFP LYRM4 COLGALT2 USH1G AAMP
FAM151A GIMAP4 LGI1 MRPL50 DDT SPRR1B SLC22A14 AVPR1A ROBO4 C4orf17 PLCD1 MED11 TMEM270 ACSL6 SPACA5 ZC3H8 B3GNT6 TBC1D10C NPR3 TPSD1 FNDC1 ABL1 RAB41 TNRC6B GABRA6
SLC22A9 DMTN MT1A TMEM44 TMPRSS11A OR13C4 ZNF711 GOLGA6L4 CYGB IRX4 TRAF3IP3 TSPAN1 ALG10 CELA1 HAL GOLGA8N JAML TNS4 SFTPB GGN UFSP1 TDRD6 DEFB105A MAB21L2 MMP1
DENND6B MISP
